Gene list: CPC006 A549 6H-(e)-capsaicin-160.0
Species: Homo sapiens
Database: Enrichr library LINCS L1000 Chem Pert
Set type: genes differentially expressed after treatment with a drug or compound
Resource: https://clue.io/

Up-regulated or higher (74):
- ADCY2 (adenylate cyclase 2)
- ADD3 (adducin 3)
- ADH5 (alcohol dehydrogenase 5 (class III), chi polypeptide)
- AGL (amylo-alpha-1,6-glucosidase and 4-alpha-glucanotransferase)
- ARHGAP33 (Rho GTPase activating protein 33)
- ARHGAP35 (Rho GTPase activating protein 35)
- ASRGL1 (asparaginase and isoaspartyl peptidase 1)
- ATRAID (all-trans retinoic acid induced differentiation factor)
- AURKA (aurora kinase A)
- BCL7B (BAF chromatin remodeling complex subunit BCL7B)
- C2CD5 (C2 calcium dependent domain containing 5)
- C5 (complement C5)
- CASP10 (caspase 10)
- CCL25 (C-C motif chemokine ligand 25)
- CCR9 (C-C motif chemokine receptor 9)
- CD80 (CD80 molecule)
- CDH3 (cadherin 3)
- CEP104 (centrosomal protein 104)
- CEP72 (centrosomal protein 72)
- CEP76 (centrosomal protein 76)
- CHRNG (cholinergic receptor nicotinic gamma subunit)
- CLCNKB (chloride voltage-gated channel Kb)
- CLDN7 (claudin 7)
- COQ8A (coenzyme Q8A)
- DLEC1 (DLEC1 cilia and flagella associated protein)
- DNMT3L (DNA methyltransferase 3 like)
- EDA (ectodysplasin A)
- ELF5 (E74 like ETS transcription factor 5)
- EPN2 (epsin 2)
- ERBB3 (erb-b2 receptor tyrosine kinase 3)
- EZH1 (enhancer of zeste 1 polycomb repressive complex 2 subunit)
- FERMT2 (FERM domain containing kindlin 2)
- FFAR2 (free fatty acid receptor 2)
- GAB2 (GRB2 associated binding protein 2)
- GDI2 (GDP dissociation inhibitor 2)
- GLUL (glutamate-ammonia ligase)
- GPD2 (glycerol-3-phosphate dehydrogenase 2)
- HFE (homeostatic iron regulator)
- HSD17B11 (hydroxysteroid 17-beta dehydrogenase 11)
- JUN (Jun proto-oncogene, AP-1 transcription factor subunit)
- KDR (kinase insert domain receptor)
- KRT10 (keratin 10)
- LSM14A (LSM14A mRNA processing body assembly factor)
- MAIP1 (matrix AAA peptidase interacting protein 1)
- MNAT1 (MNAT1 component of CDK activating kinase)
- NR3C1 (nuclear receptor subfamily 3 group C member 1)
- PHKB (phosphorylase kinase regulatory subunit beta)
- PLXNA1 (plexin A1)
- POLR1HASP (POLR1H antisense, pseudogene)
- POLR3F (RNA polymerase III subunit F)
- PPP1R14B (protein phosphatase 1 regulatory inhibitor subunit 14B)
- PROS1 (protein S)
- RASA1 (RAS p21 protein activator 1)
- RFPL2 (ret finger protein like 2)
- RPL18 (ribosomal protein L18)
- SIKE1 (suppressor of IKBKE 1)
- SIRT3 (sirtuin 3)
- SLC22A1 (solute carrier family 22 member 1)
- SLC30A10 (solute carrier family 30 member 10)
- SLC3A2 (solute carrier family 3 member 2)
- SLC5A6 (solute carrier family 5 member 6)
- SNCA (synuclein alpha)
- SOD2 (superoxide dismutase 2)
- SOX11 (SRY-box transcription factor 11)
- SPINK2 (serine peptidase inhibitor Kazal type 2)
- SSTR3 (somatostatin receptor 3)
- TRIM13 (tripartite motif containing 13)
- UTP25 (UTP25 small subunit processome component)
- ZC3H7B (zinc finger CCCH-type containing 7B)
- ZNF839 (zinc finger protein 839)
- ZNF84 (zinc finger protein 84)
- ZNRF4 (zinc and ring finger 4)
- ZP2 (zona pellucida glycoprotein 2)
- ZPBP (zona pellucida binding protein)

Down-regulated or lower (24):
- ALDH9A1 (aldehyde dehydrogenase 9 family member A1)
- ALDOA (aldolase, fructose-bisphosphate A)
- AOX1 (aldehyde oxidase 1)
- ATOX1 (antioxidant 1 copper chaperone)
- BCAT2 (branched chain amino acid transaminase 2)
- BTD (biotinidase)
- CCDC25 (coiled-coil domain containing 25)
- CCDC81 (coiled-coil domain containing 81)
- CDC14B (cell division cycle 14B)
- CDC42 (cell division cycle 42)
- CILP (cartilage intermediate layer protein)
- CLEC1B (C-type lectin domain family 1 member B)
- IDUA (alpha-L-iduronidase)
- INTS9 (integrator complex subunit 9)
- MYO1F (myosin IF)
- PTPRC (protein tyrosine phosphatase receptor type C)
- SEC61A2 (SEC61 translocon subunit alpha 2)
- SNTB2 (syntrophin beta 2)
- TMCO1 (transmembrane and coiled-coil domains 1)
- ZSCAN18 (zinc finger and SCAN domain containing 18)
- ZSCAN2 (zinc finger and SCAN domain containing 2)
- ZSCAN5A (zinc finger and SCAN domain containing 5A)
- ZSWIM1 (zinc finger SWIM-type containing 1)
- ZWILCH (zwilch kinetochore protein)
